# LJP005 MDAMB231 3H-PD-184352-1.11

Organism: Homo sapiens
Source: Enrichr library LINCS L1000 Chem Pert
Set type: genes differentially expressed after treatment with a drug or compound
Resource: https://clue.io/

Up-regulated or higher (31):
- COL3A1 (collagen type III alpha 1 chain)
- AEBP1 (AE binding protein 1)
- GAS1 (growth arrest specific 1)
- PTGS1 (prostaglandin-endoperoxide synthase 1)
- MATN2 (matrilin 2)
- CELF2 (CUGBP Elav-like family member 2)
- TRIM29 (tripartite motif containing 29)
- AQP3 (aquaporin 3 (Gill blood group))
- NBEA (neurobeachin)
- MEIS2 (Meis homeobox 2)
- PDGFD (platelet derived growth factor D)
- GOLGA8A (golgin A8 family member A)
- ASS1 (argininosuccinate synthase 1)
- MEG3 (maternally expressed 3)
- RPS6KA2 (ribosomal protein S6 kinase A2)
- MYLK (myosin light chain kinase)
- SERPING1 (serpin family G member 1)
- DDIT4 (DNA damage inducible transcript 4)
- LYPD1 (LY6/PLAUR domain containing 1)
- BASP1 (brain abundant membrane attached signal protein 1)
- CHI3L1 (chitinase 3 like 1)
- JUP (junction plakoglobin)
- IL1R1 (interleukin 1 receptor type 1)
- RBP1 (retinol binding protein 1)
- AOPEP (aminopeptidase O (putative))
- RGS5 (regulator of G protein signaling 5)
- SOCS2 (suppressor of cytokine signaling 2)
- OXTR (oxytocin receptor)
- RAB21 (RAB21, member RAS oncogene family)
- ABHD4 (abhydrolase domain containing 4, N-acyl phospholipase B)
- EFEMP1 (EGF-like fibulin extracellular matrix protein 1)

Down-regulated or lower (69):
- ADRB2 (adrenoceptor beta 2)
- AGTR1 (angiotensin II receptor type 1)
- ALOX5AP (arachidonate 5-lipoxygenase activating protein)
- AMIGO2 (adhesion molecule with Ig like domain 2)
- AREG (amphiregulin)
- ARG1 (arginase 1)
- ARHGEF2 (Rho/Rac guanine nucleotide exchange factor 2)
- BID (BH3 interacting domain death agonist)
- BPHL (biphenyl hydrolase like)
- C3 (complement C3)
- C3AR1 (complement C3a receptor 1)
- CA2 (carbonic anhydrase 2)
- CADM1 (cell adhesion molecule 1)
- CCND1 (cyclin D1)
- CD24 (CD24 molecule)
- CRYBG1 (crystallin beta-gamma domain containing 1)
- CXCR4 (C-X-C motif chemokine receptor 4)
- DCK (deoxycytidine kinase)
- DDX3Y (DEAD-box helicase 3 Y-linked)
- DKK1 (dickkopf Wnt signaling pathway inhibitor 1)
- DNMBP (dynamin binding protein)
- DUSP4 (dual specificity phosphatase 4)
- DUSP5 (dual specificity phosphatase 5)
- DUSP6 (dual specificity phosphatase 6)
- EGR2 (early growth response 2)
- EGR3 (early growth response 3)
- EIF1AY (eukaryotic translation initiation factor 1A Y-linked)
- ENC1 (ectodermal-neural cortex 1)
- EPHA2 (EPH receptor A2)
- EPHA3 (EPH receptor A3)
- EREG (epiregulin)
- FOSL1 (FOS like 1, AP-1 transcription factor subunit)
- GDF15 (growth differentiation factor 15)
- HBEGF (heparin binding EGF like growth factor)
- HOXB6 (homeobox B6)
- HOXB7 (homeobox B7)
- IER3 (immediate early response 3)
- JAG1 (jagged canonical Notch ligand 1)
- JUN (Jun proto-oncogene, AP-1 transcription factor subunit)
- MAFF (MAF bZIP transcription factor F)
- MAL (mal, T cell differentiation protein (MAL blood group))
- MARCKS (myristoylated alanine rich protein kinase C substrate)
- MMP7 (matrix metallopeptidase 7)
- MYB (MYB proto-oncogene, transcription factor)
- MYC (MYC proto-oncogene, bHLH transcription factor)
- NAV3 (neuron navigator 3)
- NGRN (neugrin, neurite outgrowth associated)
- NRN1 (neuritin 1)
- NTRK2 (neurotrophic receptor tyrosine kinase 2)
- PHLDA1 (pleckstrin homology like domain family A member 1)
- PHLDA2 (pleckstrin homology like domain family A member 2)
- PLAUR (plasminogen activator, urokinase receptor)
- PMAIP1 (phorbol-12-myristate-13-acetate-induced protein 1)
- PRNP (prion protein (Kanno blood group))
- RBP4 (retinol binding protein 4)
- RPS4Y1 (ribosomal protein S4 Y-linked 1)
- SNAP25 (synaptosome associated protein 25)
- SOX9 (SRY-box transcription factor 9)
- SPP1 (secreted phosphoprotein 1)
- STX1A (syntaxin 1A)
- TFF1 (trefoil factor 1)
- TFF3 (trefoil factor 3)
- TLR4 (toll like receptor 4)
- TSPAN5 (tetraspanin 5)
- VAV3 (vav guanine nucleotide exchange factor 3)
- VNN1 (vanin 1)
- VSIG4 (V-set and immunoglobulin domain containing 4)
- YTHDF1 (YTH N6-methyladenosine RNA binding protein F1)
- ZFP36L2 (ZFP36 like 2 zinc finger CCCH-type)
